Organism: Mus musculus (genes given as human orthologs)
Source: Harmonizome dataset RummaGEO Gene Perturbation Signatures
Set type: gene perturbation
Association: gene-gene perturbation associations by differential expression of genes across RNA-seq samples from NCBI GEO
Measurement: gene expression by RNA-seq

Increased expression (1453):
A4GALT, ABCA5, ABCC1, ABCC5, ABCG1, ABLIM1, ABR, ABTB2, ACE, ACIN1, ACKR3, ACMSD, ACOT9, ACTC1, ACTG1, ACTR8, ACVRL1, ADAM10, ADAM11, ADAM32, ADAMTS12, ADAMTS15, ADAMTS2, ADAMTS7, ADAP1,
ADAT3, ADCY1, ADCY7, ADCY8, ADD1, ADD3, ADGRE1, ADGRG1, ADM, ADORA1, AEBP2, AFAP1, AGAP1, AGFG1, AGPAT2, AHNAK, AHNAK2, AIDA, AJAP1, AKR1B1, ALCAM, ALDH18A1, ALDH1A3, ALDH3B1, ALDOA,
ALOX5AP, ALPK1, ALS2CL, AMOT, ANK2, ANKRD13B, ANKRD27, ANKRD40, ANKRD50, ANO10, ANO6, ANXA1, ANXA2, ANXA4, ANXA5, ANXA7, AOX1, AP1S1, AP1S2, AP3S1, APAF1, APBB1IP, APOA4, APOBEC1, APOBEC3H,
APP, APPL1, AQP7, AREG, ARF3, ARFIP1, ARG2, ARHGAP11A, ARHGAP17, ARHGAP18, ARHGAP19, ARHGAP22, ARHGAP23, ARHGAP25, ARHGAP27, ARHGAP30, ARHGAP44, ARHGDIA, ARHGEF2, ARHGEF5, ARHGEF6, ARL10, ARL2BP, ARL4C, ARL6IP1,
ARL6IP5, ARL8A, ARPC1B, ARPC4, ARPP19, ARRB1, ARSA, ASAH1, ASAP3, ASB11, ASB4, ASNS, ASRGL1, ATG16L2, ATP11A, ATP13A2, ATP1A4, ATP4A, ATP6AP2, ATP6V0E1, ATP8B2, ATP9A, ATXN10, AXL, B4GALT5,
B4GALT6, BAHD1, BAIAP2L2, BARD1, BASP1, BCL11B, BGN, BHLHE22, BICC1, BLTP3A, BMAL1, BMI1, BMP6, BMP8B, BOK, BTBD16, BTBD3, BTBD8, BTC, BTG3, C11orf86, C1orf226, C1QA, C1QB, C1QC,
C1QL2, C2CD4C, C3AR1, C3orf52, C3orf70, C5AR1, C6, C8A, CACNA1B, CACNA2D4, CACNG4, CACUL1, CALM3, CAMK1, CAMK2D, CAMK2N2, CAND2, CAP1, CAP2, CAPG, CAPN1, CAPN2, CAPN6, CAPNS1, CAPSL,
CAPZB, CARD10, CARD11, CASQ2, CAST, CASTOR2, CAV3, CAVIN1, CBL, CBLC, CBR1, CC2D1A, CC2D1B, CCDC120, CCDC122, CCDC3, CCDC80, CCDC88A, CCHCR1, CCL2, CCN5, CCNA2, CCNB1, CCNB2, CCR2,
CD14, CD151, CD180, CD207, CD276, CD2AP, CD300A, CD300LF, CD36, CD44, CD53, CD63, CD68, CD72, CD74, CD84, CD9, CD93, CDC20, CDC25A, CDC25B, CDC42, CDC42EP5, CDC42SE1, CDC42SE2,
CDCP1, CDHR2, CDHR5, CDK11B, CDR2L, CDS1, CDT1, CEBPD, CENPF, CENPS, CENPT, CEP192, CERK, CERS5, CFAP157, CFAP44, CFL1, CGN, CH25H, CHAF1A, CHDH, CHKA, CHMP2B, CHMP4B, CHMP4C,
CHMP6, CHRM3, CHST11, CHST12, CIB3, CIDEA, CITED2, CKAP2L, CKAP4, CLBA1, CLCF1, CLCN5, CLDN2, CLDN23, CLDN7, CLEC1A, CLEC4E, CLEC7A, CLIC5, CLINT1, CLIP2, CLMP, CLN5, CLN6, CLSTN3,
CLU, CMKLR1, CMTM7, CMYA5, CNGB3, CNN2, CNP, COL12A1, COL15A1, COL16A1, COL1A1, COL1A2, COL3A1, COL4A1, COL4A2, COL4A5, COL5A1, COL5A2, COL5A3, COL6A1, COL6A2, COL6A3, COL6A5, COLGALT1, COMTD1,
COQ7, COQ8B, CORO1C, COTL1, COX19, CP, CPD, CPE, CPNE8, CPXM1, CREB3L1, CRTAP, CSAD, CSDC2, CSF1R, CSF2RB, CSK, CSNK1E, CSRP1, CSTB, CTNNA1, CTNNAL1, CTPS2, CTSB, CTSD,
CTSS, CTTN, CTTNBP2NL, CUL9, CX3CL1, CX3CR1, CXADR, CXCL14, CXCL16, CXCR4, CYB561, CYBA, CYBB, CYFIP1, CYGB, CYP1B1, CYP21A2, CYRIB, CYSTM1, CYTH3, DAB2IP, DACT2, DAG1, DBN1, DBNDD2,
DCST2, DDR1, DDX28, DDX41, DENND11, DENND2B, DENND5A, DESI2, DHRS7B, DHRS9, DHX32, DIAPH3, DIP2A, DKK3, DMPK, DMWD, DMXL2, DNAH1, DNAH5, DNAJC10, DNAJC18, DNM2, DNMT1, DNMT3B, DNTTIP1,
DOCK10, DOCK11, DOCK2, DPEP1, DPP7, DPYSL2, DPYSL3, DSN1, DTNB, DTX4, DUOX2, DUOXA1, DUOXA2, DUSP10, DUSP14, DUSP3, DUSP8, DYNLT3, DYRK3, E2F1, E2F3, EFCAB3, EFCAB9, EFNB1, EFS,
EHBP1L1, EHD1, EHD4, EHMT2, EID1, EID2, EIF2B2, EIF4E3, EIF4G3, EIF6, ELAPOR1, ELF3, ELF4, ELFN1, ELMO1, ELMO2, ELOVL7, EMILIN1, EMILIN2, EMP1, EMP2, EMP3, ENC1, ENPP6, ENTPD1,
ENTPD2, EPB41L1, EPHX1, EPPK1, EPS15, EPS8L2, EPS8L3, ERMP1, ESCO2, ESYT1, ETS2, EVPL, EXOC3L4, EXOC6B, EXTL3, F11R, F13A1, F2R, F2RL1, FAM117B, FAM124A, FAM131C, FAM187B, FAM3D, FAM50A,
FAT1, FBLIM1, FBLN2, FBN1, FBXL19, FBXO25, FBXW11, FCER1G, FCHSD1, FEM1C, FERMT1, FERMT3, FGD1, FGFR1, FGL2, FHIP1B, FHL2, FHL3, FKBP10, FKBP1A, FKBP6, FKRP, FLNA, FLOT1, FLRT2,
FLVCR2, FMNL1, FMNL3, FNDC10, FNDC5, FOXA3, FOXL1, FOXM1, FOXP4, FRK, FRMD6, FRMD8, FRRS1, FRZB, FST, FSTL1, FSTL3, FTL, FYB1, FYB2, FZR1, G3BP2, G6PD, GABRP, GADD45G,
GAL3ST1, GALNS, GALNT10, GALNT12, GAPDH, GAS2, GAS2L1, GAS7, GASK1A, GATA6, GATD1, GBGT1, GBX2, GCA, GCNT1, GFPT2, GGT6, GIPC2, GIT1, GJA10, GLA, GLDN, GLIPR1, GLIS3, GLMP,
GLS, GLTP, GMCL1, GMIP, GMNC, GNAI2, GNB1, GNG12, GNG2, GOLM1, GPAT3, GPNMB, GPR137B, GPR152, GPR153, GPR176, GPR39, GPR65, GPR68, GPRC5B, GPX2, GPX3, GPX4, GRAMD1B, GRHL1,
GRIP1, GRK3, GRK6, GRN, GSDMD, GSR, GSS, GTF2IRD1, GUCY2C, GUSB, GYG1, H1-1, H1-2, H6PD, HACD2, HACD4, HAUS5, HAUS8, HAVCR2, HCAR2, HCLS1, HCN2, HDAC7, HEBP2, HEG1,
HESX1, HEXA, HIP1, HIVEP3, HJV, HK2, HLA-DMA, HLA-DQA1, HMGA1, HMOX1, HNMT, HP, HPGDS, HPX, HR, HS1BP3, HS2ST1, HS6ST2, HSD17B13, HSPG2, HTATIP2, HTRA1, HUNK, ICAM1, ICOSLG,
ID3, IDUA, IER3, IER5, IFI30, IFNGR1, IFNGR2, IFNK, IFNLR1, IGDCC4, IGF2BP2, IGF2BP3, IGF2R, IGFBP1, IGSF1, IGSF6, IGSF8, IHH, IKBKE, IKBKG, IL10RB, IL17RA, IL17RB, IL1R1, IL1R2,
IL1RAPL2, IL20RB, IL22RA1, IL4R, IL6, INAVA, INCENP, INPP5A, INPP5D, INPP5J, INPPL1, INSIG2, INSYN2A, IQCE, IQGAP1, IQGAP3, IRAG1, IRAK3, IRAK4, IRF8, ISYNA1, ITGA6, ITGA8, ITGA9, ITGAL,
ITGAM, ITGAV, ITGAX, ITGB1BP1, ITGB2, ITGB5, ITIH3, ITIH5, ITM2C, ITPR3, ITPRIP, ITPRIPL2, ITSN1, IVL, JAK3, JCAD, JPH2, JPT1, JRK, KCNAB2, KCNE4, KCNH2, KCNN3, KCP, KCTD11,
KCTD12, KCTD17, KCTD3, KCTD5, KDM1A, KIAA1217, KIF14, KIF21B, KIF2C, KIF3B, KIFC3, KIRREL1, KLC2, KLF6, KMT5A, KNTC1, KRAS, KRT18, KRT23, KRT8, LACC1, LAMA5, LAMC1, LAPTM5, LARGE1,
LASP1, LCN2, LDHA, LEO1, LEPROT, LEPROTL1, LGALS1, LGALS3, LGALSL, LGI2, LGMN, LHX6, LIG1, LIMK1, LITAF, LLGL1, LMCD1, LMNA, LMO2, LOXL1, LPCAT2, LPL, LPXN, LRFN3, LRG1,
LRMDA, LRP8, LRRC1, LRRC20, LRRC39, LRRC55, LRRC66, LRRC75A, LRRC8E, LRRFIP1, LRSAM1, LRTM2, LSP1, LSR, LTBP3, LUM, LUZP1, LY6D, LY6E, LY9, LYN, LYNX1, LYSMD2, LZTS2, MAB21L3,
MAB21L4, MAD2L1, MAGED2, MAGEE1, MAN1B1, MAN1C1, MAN2B1, MAP1S, MAP3K1, MAP3K14, MAP3K8, MAP4K4, MAP7D1, MAPK3, MAPKAPK2, MAPKAPK3, MAPRE1, MARCHF1, MARCHF9, MARCO, MARK2, MARVELD2, MAST4, MAT2A, MBD2,
MCM2, MCM6, MCUB, MDFIC, MEGF8, MEIS1, MFGE8, MGAT4B, MGAT5, MGST3, MIB2, MICAL2, MICALL2, MICU1, MICU2, MIER2, MIGA1, MISP, MISP3, MKI67, MKRN2OS, MLKL, MLLT3, MMP12, MMP13,
MMP14, MMP15, MMP2, MMP23B, MMP24, MOB3A, MOGAT2, MORF4L2, MPG, MPZL1, MRC2, MRTFA, MS4A4A, MS4A7, MSANTD3, MSRB3, MTHFD2, MTHFR, MTMR11, MTNR1A, MUC13, MVB12B, MVP, MYADM, MYBL1,
MYBPC3, MYEF2, MYH10, MYH9, MYL12B, MYL2, MYO10, MYO1C, MYO1E, MYO1F, MYO7A, MYO7B, MYO9B, MYOF, MYPOP, MYRF, MYZAP, NANS, NAP1L1, NAPSA, NAV1, NCAM1, NCAM2, NCAPG, NCAPG2,
NCF1, NCF2, NCK2, NCKAP1, NCKAP1L, NCKIPSD, NDRG1, NECTIN1, NECTIN2, NEDD4L, NEDD9, NEK2, NEK6, NENF, NET1, NEU3, NEURL1, NFASC, NFKB1, NFKB2, NHS, NHSL1, NIBAN1, NIBAN2, NID1,
NIN, NINL, NLGN2, NOL3, NOL4L, NPC1L1, NPDC1, NPNT, NQO1, NRG1, NRXN2, NT5C2, NT5C3A, NT5C3B, NTF4, NTN1, NUBP1, NUCB2, NUDT18, NUF2, NUTF2, OCIAD2, OLFM2, OLFML2B, OLFML3,
OLIG1, OPHN1, ORAI2, OSBPL3, OSGIN1, OSM, OSMR, OTUD7B, OXCT1, P2RX4, P2RX7, P2RY6, P3H2, P3H3, PACS1, PACS2, PAK1, PAK1IP1, PAK4, PAK6, PALM, PALM2AKAP2, PANX1, PAPPA, PARD6B,
PARP3, PARPBP, PARVG, PAWR, PAX8, PBXIP1, PCBP3, PCGF2, PCK2, PDE4A, PDE4D, PDGFA, PDGFB, PDGFC, PDGFRA, PDGFRB, PDK4, PDLIM1, PDLIM2, PDLIM7, PDZRN3, PEA15, PEF1, PEG10, PFKL,
PFKP, PGAM1, PGAP6, PGD, PGM1, PGS1, PHC2, PHETA2, PHLDA2, PHLDA3, PHLDB1, PHOSPHO1, PIEZO1, PIF1, PIK3AP1, PIK3R5, PIP4K2A, PIP5K1C, PITPNA, PITPNM1, PKM, PKN1, PKP1, PLA2G4A, PLA2G7,
PLAT, PLAUR, PLB1, PLBD2, PLCG2, PLD3, PLD4, PLEC, PLEK, PLEKHA1, PLEKHA2, PLEKHF1, PLEKHF2, PLEKHG2, PLEKHG5, PLEKHH1, PLEKHM2, PLEKHM3, PLEKHO1, PLET1, PLIN3, PLK4, PLOD2, PLPP2, PLS1,
PLXDC2, PLXNA3, PMAIP1, PMEPA1, PMP22, PNRC1, POLE, PON2, POU6F1, PPARG, PPFIA4, PPL, PPM1H, PPP1R12C, PPP1R13B, PPP1R18, PPP1R9B, PPP2R5B, PRAG1, PRCP, PRICKLE2, PRKCD, PRKD2, PRKX, PRMT2,
PROCR, PROM1, PROS1, PRPF19, PRR15L, PRRX1, PRSS8, PRUNE1, PSAP, PSD4, PSMD8, PSTPIP1, PTGFRN, PTGR1, PTK7, PTP4A2, PTPN21, PTPN23, PTPN6, PTPN9, PTPRC, PTPRS, PXYLP1, PYGB, QSOX1,
RAB11FIP1, RAB11FIP5, RAB1B, RAB31, RAB35, RAB3D, RAB44, RAB7B, RAB8B, RABEP1, RABEPK, RACGAP1, RAD18, RAD54B, RALGDS, RARG, RARRES2, RASAL1, RASL10B, RASSF3, RBBP8, RBMS2, RBP1, RBPMS, RCBTB2,
RCN3, REEP4, RELB, RER1, RFC2, RFTN1, RFWD3, RGS10, RGS17, RGS2, RHBDF1, RHBDF2, RHOC, RHOD, RHOG, RHOQ, RHOU, RHPN1, RIMS4, RIPOR1, RND3, RNF11, RNF44, RO60, ROBO1,
RPAP3, RPH3AL, RPS6KC1, RRAD, RRAGD, RRAS, RTN4, RTN4RL1, RUNX1, RYBP, S100A11, SACK1G, SAE1, SAMD4A, SBNO2, SCAF1, SCAMP4, SCAMP5, SCARA5, SCART1, SCML2, SCN1B, SCN2A, SCN3A, SCN5A,
SCN7A, SCUBE1, SCUBE3, SDC1, SDCBP, SDCBP2, SDK2, SDR39U1, SDSL, SELENON, SELPLG, SEMA3B, SEMA3G, SEMA4B, SEMA4D, SEMA6B, SEPTIN11, SEPTIN5, SEPTIN6, SEPTIN9, SERINC2, SERINC5, SERPINA10, SERPINA7, SERPINE1,
SERPINE2, SERPINH1, SESTD1, SETD7, SETX, SFRP1, SGCE, SGK1, SGO2, SGSM2, SH2D4B, SH3BP1, SH3BP4, SH3PXD2B, SHC2, SHC4, SHISA5, SHROOM3, SHTN1, SIK1, SIRPA, SKA1, SKAP2, SLA, SLAMF9,
SLC10A2, SLC11A1, SLC11A2, SLC12A4, SLC13A5, SLC15A3, SLC16A3, SLC17A4, SLC18A1, SLC1A4, SLC24A3, SLC26A1, SLC26A6, SLC2A1, SLC35F5, SLC39A11, SLC39A4, SLC41A2, SLC41A3, SLC43A2, SLC44A3, SLC48A1, SLC4A4, SLC51B, SLC52A3,
SLC5A1, SLC5A6, SLC6A8, SLC7A4, SLC7A7, SLC7A8, SLC8A1, SLFNL1, SLPI, SMAD3, SMARCD1, SMC2, SMOC2, SMPD3, SMPDL3B, SMTN, SNTA1, SOAT1, SOCS3, SORCS1, SOWAHB, SOWAHC, SOX9, SPARC, SPARCL1,
SPATA6, SPATS2, SPATS2L, SPDEF, SPECC1, SPG7, SPINK1, SPINT2, SPIRE2, SPMIP2, SPMIP3, SPNS3, SPON1, SPON2, SPP1, SPRYD3, SPSB3, SPSB4, SPTBN1, SPTLC2, SQSTM1, SRC, SRD5A3, SRGAP2, SRXN1,
SSC5D, SSH1, SSH3, SSTR2, ST3GAL2, STAM2, STC1, STC2, STEAP2, STEAP3, STEAP4, STING1, STK10, STMN1, STOM, STX7, SVEP1, SYK, SYNJ2, SYNPO, SYT12, SYT14, SYTL2, TAF6L, TAGLN2,
TANC1, TANC2, TAX1BP3, TBC1D21, TBC1D9, TBL3, TBX20, TBXAS1, TC2N, TCAF1, TCEA3, TCIM, TEDC1, TEKT5, TEP1, TES, TEX35, TFE3, TFF3, TGFB1, TGFB2, TGFBI, TGFBR1, TGFBR2, TGIF1,
TGM2, THBD, THBS1, THBS2, THBS4, THEMIS, THSD1, TIMP1, TIMP2, TINAG, TJAP1, TJP2, TJP3, TLCD5, TLR1, TLR2, TLR7, TM4SF4, TM9SF4, TMBIM1, TMC5, TMEM119, TMEM132A, TMEM141, TMEM156,
TMEM164, TMEM176A, TMEM176B, TMEM200B, TMEM43, TMEM45B, TMEM51, TMEM65, TMEM71, TMEM86A, TMPRSS2, TMPRSS4, TNC, TNFAIP1, TNFAIP3, TNFRSF11A, TNFRSF12A, TNFRSF13B, TNFRSF1A, TNFRSF9, TNIP1, TNIP2, TNRC18, TNXB, TOP2A,
TOX2, TPD52, TPI1, TPM1, TPM3, TPM4, TPRN, TPX2, TRAF3, TREH, TRH, TRIM2, TRIM47, TRIM6, TRIO, TRIP6, TRPM2, TRPM6, TRPS1, TSC22D4, TSEN54, TSPAN15, TSPAN17, TSPAN8, TSPAN9,
TTC3, TTC39A, TTK, TTYH3, TUBA1A, TUBA1B, TUBA8, TUBB, TUBB2A, TUBB6, TUFT1, TUT7, TWF1, TXNRD1, UAP1L1, UBD, UBE2V2, UBE2Z, UBQLN2, UGDH, UNC119, UNC119B, UNC13B, UNC5B, UNC93B1,
USP20, USP35, USP43, VANGL1, VARS1, VCAM1, VCAN, VCL, VDR, VGLL3, VILL, VIM, VMP1, VOPP1, VPS18, VPS29, VPS37C, VSIR, VSTM4, VWA3B, WAS, WASF2, WDFY4, WDR1, WFDC3,
WIPF1, WNT4, WNT7A, WT1, WTIP, WWP2, WWTR1, YPEL2, YPEL4, YWHAH, ZBTB4, ZBTB42, ZC2HC1A, ZC3H12A, ZC3H12D, ZC4H2, ZFP36L1, ZNF217, ZNF385A, ZNF532, ZNF575, ZNF608, ZNF618, ZNF687, ZNF704,
ZNF746, ZNF750, ZPBP

Decreased expression (788):
TSPYL4, RAP2A, ABHD3, NCMAP, MDH1, C8orf82, TLR5, NDFIP1, RPL18A, PRKACB, IGLON5, INMT, MTIF3, CSRP3, PAQR9, ZNF146, GLRX3, TSPAN33, CA2, ACOT12, NPRL2, SMARCD2, RMND5A, ZNF445, SLC25A34,
DIO1, HSD17B10, ANKH, ASPSCR1, HECTD3, PRDX4, ERLN, PRODH, ERG28, HSD11B1, MTFP1, PRDM9, ESR1, MASP2, GLUL, CHD3, HMGCS2, SMIM10L1, FGF1, PEX16, ISOC2, FOXA1, GGACT, RBBP4, SLC25A45,
CPSF4L, MSRB1, F7, ADTRP, CDX4, NDUFS2, EN2, YBEY, HEBP1, R3HDML, ATP5F1C, CHUK, GANC, DEPTOR, TBCCD1, RUFY3, TMEM144, ANKS4B, ABHD14B, MKKS, PLPP3, LAMA1, NDUFS7, AKR1E2, SOD1,
ADAM33, ODC1, ACSM1, PKD1L1, ELAC1, RGS3, ATRAID, RIDA, DNAJC30, SCRN2, RNF5, TPD52L1, PIPOX, ABHD6, TMEM126B, SLC10A5, CGA, ATG3, RAG2, RNF170, DERL3, MRPS5, SHPK, NRXN1, CYP46A1,
MTARC2, DNAJC19, IL5RA, IGFALS, MRPL35, TRMT10C, ADH7, IRX1, QDPR, IL15RA, RTP3, CA3, NIT2, TMEM205, ONECUT2, ASB2, PDILT, HHIP, SLC17A3, C20orf204, SPOUT1, YIF1A, ADGRF1, ART3, NDUFA9,
UGP2, GYPC, CDADC1, NACA, ESRRB, CDC26, FBP1, CYP19A1, UBR2, IGFBP3, GSTO1, SYTL1, TGIF2, KCNK10, RAB3IP, LIPG, DMRTA1, HAO2, ORC5, KHK, PNPLA1, ACY1, SNRK, S1PR1, POLR3G,
ABI3BP, IRX3, DHRS7, SALL1, CHCHD3, SLC13A2, SS18L2, VKORC1, SAFB2, GAMT, CCDC117, LRIT1, CHRNA5, RNF167, OTC, RSPH4A, MLYCD, EIF4EBP2, HACL1, SLC38A3, CHCHD10, AMIGO2, C1orf174, DCT, EEF2K,
CLYBL, RCBTB1, OAF, DACT1, CPA2, SDHB, GP1BA, SUCNR1, P2RY4, PHB2, MACROD1, DCXR, FMO3, SLC23A2, PGAP1, MC3R, GYS2, NCEH1, TET3, CPT2, HADHB, SDR42E1, SLC39A5, NOCT, TPST1,
EIF4B, QTRT2, ACAT1, ACAD11, PTGR3, L2HGDH, AZIN1, TLCD1, PROK1, TIAM2, RABGGTA, PSMB1, NREP, ECI1, DISP2, TMBIM6, CSNK2B, ECHS1, GPCPD1, ZDHHC6, CNOT8, SRGAP3, PRLR, EIF2A, TIMM21,
PRDX5, VSX2, DUSP11, SMYD2, MPC2, ZCCHC24, BBOX1, TXN2, PRR14, MTERF3, HAO1, LIN7A, NDUFB10, VDAC1, LIAT1, MARCHF5, NRN1, TEDC2, HBS1L, SERPINB5, MKX, LINGO2, NDUFA12, SLC10A1, SCGB1C1,
SURF1, CHIC1, ABCG5, GCSH, PCBD1, SYDE2, ATRN, KYAT1, PON1, ALAD, ASIC5, TTR, FMO1, TMEM79, AQP11, APOC3, KCNN2, CREBL2, STMP1, RTN4IP1, LETMD1, MRPS35, PDCD6, MCM10, NXPH3,
ONECUT1, ECH1, REV1, DNAJC25, CCDC171, ADCY10, TENT5C, USF3, TIPE1, HSD17B4, PHYHD1, PEX11G, CPA6, FAHD1, MLXIPL, GNPNAT1, PTMS, CPOX, SLC29A1, MRPL12, FZD8, L3HYPDH, PRODH2, PCCA, SH3GL2,
UQCRC2, TBP, SCNN1A, ACSM5, ATOSA, FGFR3, OTULIN, DUSP28, HADH, NRN1L, TMEM143, MROH2A, HYAL1, HIBADH, WWP1, UPP2, THEM4, EHMT1, SRP9, CRCP, ZNF444, CDKN2AIP, ST3GAL6, PRSS53, ECHDC3,
CNMD, EPHX2, GPR108, C8G, VPS37A, IYD, RGN, IDO2, ASB3, NGEF, ENDOG, PTK6, STARD4, ZC3H8, LRIT2, CEP68, SLC43A1, NDRG2, EFNA5, TRIM24, SLC46A3, ECI2, DNA2, HLF, COQ10B,
TFAM, LEAP2, SAA4, CFAP20DC, SLC27A5, MID1IP1, GATD3, SLCO1B3, PECR, GREM2, FTCD, IGF1, CLPP, ANG, SLC1A2, NUDT7, LIN52, ASPA, EBPL, MRPS10, MMD, NLRP12, CD1D, IL1RAP, GSTT1,
TFEB, BACH2, EDRF1, GRAMD1C, PTCD3, NLRP6, POLD2, PEX11A, TTC39C, CYP2F1, MRPS30, ATP5PB, NDUFAB1, CYP8B1, CANT1, SLC33A1, NECTIN3, IVD, SMAD9, APOA2, ETFRF1, NR1I3, CMBL, PPARA, ANXA11,
PXMP2, AQP9, CWF19L1, SLC17A2, PROZ, APOH, NAALADL2, N4BP2L1, SLC25A42, SUSD1, TFB2M, OR51F1, TMEM25, ATPAF2, SLC3A1, ANKRD2, FDX1, RMDN3, TFB1M, ASPDH, AFM, HPD, CIART, CLCN2, PTPRD,
ERBB4, DGAT2, ZAP70, LRP2BP, LIFR, ELL, UPF2, PER3, SLC2A9, MOCS1, AFMID, MRPL55, GAS1, NKD1, SBK1, NADSYN1, NDUFA11, MAP3K7, PHF19, MTFR1L, FAH, PM20D1, THRSP, OR52H1, PPA2,
BCL2L15, TMEM14A, AUH, ZNF536, PAPSS2, GNA14, AK2, BHLHE41, PLEKHB1, FABP1, GCDH, MRPL15, CLMN, BPHL, YAP1, CIDEB, HSD17B2, SPINK5, HGFAC, GPX6, CCNO, APOM, AADAT, SUSD4, CFAP70,
BCKDHB, NME6, MGMT, HYCC2, DUS4L, F13B, TFCP2, APTX, N4BP2, DBT, FCGRT, MPZL2, HIBCH, VEGFA, CPED1, TMEM255B, FADS1, SVIP, HDHD2, DDX46, FABP2, FNIP2, SUCLA2, PRP4K, MOSPD3,
PAK5, DNAI3, PHYH, ECM1, CYC1, FIGN, NDUFAF1, AIRE, LIPC, TMCO1, PEX6, MCCC1, P2RY1, PDZK1, COX18, CHAC2, NR3C1, SERPINA9, FBRSL1, SLC25A3, RBPMS2, BFAR, CDC37L1, PHLDA1, PDHB,
TST, SLC16A12, AACS, TK1, GPR146, NAA60, ADH5, AK3, PANK1, CYP17A1, PIGR, TEF, KLHL7, ABCG8, KMO, MPC1, VWA8, IDH3B, RHOBTB3, SLC27A2, DPM1, CYB5D1, JOSD2, SEPSECS, BDH1,
HPGD, RBP4, GRIK5, GSTZ1, ANGPT1, LAMC3, ADCK2, ACADSB, PGPEP1L, CHP1, ELOVL3, SUCLG1, RFX4, CYP2E1, ZNF397, A1BG, INHBE, PRR16, SORD, CHRM1, DECR2, HTRA4, HSD3B1, CIPC, RANBP3L,
ESRRG, NPR2, EBP, SLC25A11, ABCD2, TIMM17A, LUC7L2, TBX3, TASP1, HOMER2, NAA80, UPB1, NEB, MSMP, TGFBR3L, ANGPTL6, FOXL3, ETFA, SNTG2, DMAC2, SLC25A20, ACY3, PCMTD1, NSMCE4A, STK35,
RAB30, JMJD4, CA5A, HNRNPH3, MGLL, TMEM223, FAM47E, ADRA1B, FN3K, UCK1, KIF12, JMJD6, BDH2, POLE4, GID4, AGMAT, HPS5, FAM181A, STARD7, RPRML, UBE2Q2, HSD17B11, MROH6, SERPINA6, PPP1R15B,
PDK1, BRCA2, SCRN3, UGT3A1, CES3, ABCD3, STARD5, SLC25A13, MTSS1, PREP, AURKAIP1, LRTM1, ACAA2, CXorf58, AADAC, HAGH, ABHD18, AHCY, IGBP1, ACVR2A, DDO, GPR180, INSIG1, IMPA1, ACOT11,
CES4A, FADS3, SELENOP, TTC36, ACOT8, NUDT6, MCFD2, PAOX, GSG1L, SDC2, USP36, CFAP68, AKAP8, CEBPA, TRPC3, SMIM36, GOSR1, SYT1, ACSS3, KXD1, SDR9C7, IMPG2, SHMT1, SLC2A5, RAPGEF1,
AZIN2, ZCRB1, KLF1, NCALD, GHRL, AFG3L2, C15orf61, CFLAR, SULT1B1, SPRING1, TPCN1, DCLK3, PCCB, CEP152, TGDS, CHCHD7, MPST, ACADL, IDH3G, SGPP2, SLC22A5, PKDREJ, RBM4, BNIP3, ALB,
MOCS2, MCCC2, HMGB1, ARHGAP6, TSC22D3, ACSL1, CABLES2, BMP10, ACADVL, NR1H4, ATAD1, GZF1, VIPR1, ARMC1, ZNF395, NDUFV2, TRUB1, TERT, ADI1, PAH, SOD2, CADM4, SLC25A16, CRYL1, GPR101,
TXNL4B, MGAM, EPB41L4B, EFHD1, GATA5, SQOR, ATP5PD, MSRA, ZFAND6, SPTB, SDHAF2, PIK3R1, CYP7B1, BCKDHA, CPPED1, SLC31A1, RPP40, CIMIP3, PTDSS1, SAR1B, NDUFS1, DUSP13A, NADK2, PGPEP1, FLAD1,
ACVR2B, PANK3, TMEM59, SDHC, HAAO, MAVS, LECT2, SLC33A2, BCAP31, FOXRED1, ETFB, NXT2, PRKAA2, PI4K2B, FREY1, MTX2, ENPEP, HOPX, CA1, AMOTL2, IPO8, CYP39A1, SLC16A11, TET1, PREPL,
RAB43, SDHD, ACSM3, MBL2, PPID, PRKAG2, NOTUM, TOM1L1, FAM107B, B2M, SAP18, ALDH9A1, RETSAT

Gene set: GSE157777_2_v_3_foxa3_mouse
wt female strain background c57bl/6 /variation sex liver vs ko female strain background c57bl/6 /variation foxa3 cre yap1 sex liver (RummaGEO, )
Study: GSE157777
Link: https://rummageo.com/term-search?q=GSE157777
